Organism: Homo sapiens
Source: Harmonizome dataset LINCS L1000 CMAP CRISPR Knockout Consensus Signatures
Set type: gene perturbation
Association: gene-gene associations by differential expression of gene A following perturbation of gene B
Measurement: gene expression by L1000 assay

Increased expression (250):
SSBP2, RHOBTB3, FIS1, NEAT1, RGS5, DOCK9, SLC38A1, CCND1, PRDX2, BEX1, MAP7, SPRY2, CDCA4, DNAJA3, BMP4, RTN2, SCD, SLC39A6, ATP1A2, MXI1, XIC, FRY, RPS6KA5, PPARG, SEPTIN10,
TTN, LIMCH1, EPB41L3, PTK2, LEF1, REEP1, TSPAN13, PAN2, SPINK1, CCNG2, HNRNPR, ACTC1, ZNF160, HNRNPA2B1, PBK, DSE, CAV2, ID1, TIMP3, PAFAH1B1, FGFR1, SPRED2, COL14A1, TMEM100, KLHL41,
DUSP5, EGLN3, TSPAN5, EHD3, SNX1, PDZD2, GREM1, TPD52, ACTA1, TPBG, MATN2, FAM13A, HMGCS2, EXPH5, XPO7, VAMP1, DHRS2, FABP4, PNN, PTPN13, NKTR, SLC26A2, FLT1, BMP2, AMIGO2,
TNNC1, LUC7L3, CSRP2, RND3, RCAN2, CPE, ANKS1A, TOX3, RBM26, KANK2, LHFPL6, TENT4A, MYL1, DYNLL1, SERINC5, APOLD1, RUNX1T1, ADGRF5, PDGFC, OGT, SLC30A1, ZNF721, SLIT2, COL15A1, ASNS,
NEMP1, SORL1, CLC, SLBP, CFH, CA2, HAPLN1, HELLS, MIR22HG, FYN, ATP2A2, SEMA3C, CANX, INSR, ATP8B1, CCNB1, HK2, XK, NELL2, HAUS2, SRSF1, GUSBP3, ENTPD4, MN1, BTBD3,
SLC29A1, SEMA6A, PRR11, FOXF1, MAT2A, DIP2A, PDE10A, PDGFRL, PSMD11, IARS2, WWC3, TNNI2, SYT1, EIF1AX, CAV1, MELK, BHLHE41, LARS1, TBC1D9B, CEACAM6, DNMT1, VPS28, CNTNAP2, CLIC4, FOXF2,
ASPH, ANXA10, MMP2, UBQLN2, CBX1, STAG1, ZBTB35, NOTCH2NLA, SKP2, POSTN, GLT8D2, FHL1, HHEX, ADCY9, DDR2, PCDH17, RNF128, HSPA5, SERTAD2, ARGLU1, RUFY3, ATP1B1, MRPS30, LCP1, UBR2,
HSPB8, NUSAP1, PFKM, FZD10, PNISR, IRS1, FBXW12, NLGN4X, S100P, PANK3, AUTS2, CDC20, ZFAND5, CHAC1, HNRNPM, RAP2A, BMPR1A, RBM6, MYBPC1, JAM3, RBFOX2, DUSP6, HSPA9, GAREM1, CDS1,
NDNF, LUM, ANOS1, EDNRA, PBX3, TENT5A, AUH, NUDT9, CKM, TCF4, OLFM1, SLC7A5, DDX3X, ZBTB20, LYST, GOLGA8A, CCNA2, FUBP1, RASA4, CALCA, PIGG, ITPR3, TMEM70, FZD2, EDRF1,
PEG10, RTN4, MYOT, ADAMTSL3, KAT2B, LDB3, VCL, PLCB4, PLCXD1, DLG1, WDR7, MCM7, MSANTD2, HMGB2, KLF5, RYR1, MYL2, RET, HSD17B2, DPYSL2, MYL4, MSL2, TNS3, ATAD2, RAMP3

Decreased expression (250):
IGFBP2, MT1F, MT1G, LCN2, MT1HL1, MT1X, HS2ST1, DEFB1, MT1H, TACSTD2, MMP7, MT1E, GAPDH, KRT5, EMX2, CSTA, KYNU, AQP3, FOXG1, CA12, LTF, RUBCNL, ELF3, BCL2A1, SERPINB2,
PRAME, NEDD9, CAMK2N1, MT2A, RNASE6, MAL, FXYD2, CLDN10, TIMM22, ATP6V0E2, CCNB1IP1, CRYL1, SLC3A1, ASRGL1, TUBA1A, FAM171A1, RNASET2, AOC1, PITX3, CSGALNACT1, RPL36, RGS10, FCGBP, BBOX1, KRT14,
CSRP1, RNF167, COL18A1, PRPF4, ALDH1A1, GABRP, PCSK1N, PDZK1IP1, LZTS3, BBLN, LGALS2, TNFSF10, WFDC2, ALDH3B1, NPC2, GLOD4, RARRES1, PECR, CDH2, CTSD, IFITM2, AK4, GPR137B, HGD, PITPNC1,
KRT6A, MUC5AC, S100A9, KRT6B, TCN1, HSPA2, MLF1, DRC9, KRT7, PBLD, GBA3, TSPYL5, SNHG32, MARCKSL1, CXCL1, DKK1, PI3, LAMC2, F2RL1, APOM, KLK5, CDH16, PHACTR1, CFI, GLDC,
UBE2L6, IFITM3, CHIC2, TNFSF13, FOLR1, AMDHD2, APOD, SIGIRR, CRYM, TFF1, CTSH, SLC15A2, CIB1, HIGD2A, PLEKHB1, CD7, GREB1, KRT15, SELL, HTRA1, MVP, APOC2, SLC47A1, TAX1BP3, GPX3,
NT5E, RPS4Y1, ARSL, CLTB, ATOX1, CLDN3, CYBA, TNIP1, LYRM4, NME4, CX3CL1, CETN2, RPS5, ISG20, CCL20, PRKCD, ARMCX6, TNFSF4, PDLIM4, FOSL2, MUC5B, IPO13, MUC16, IFITM1, IGFBP1,
S100A7, OXTR, POLR2D, ECI2, MGAM, CHST7, SLCO4C1, AKR7A2, OXA1L, DCXR, CAPG, ALOX5AP, TSPAN4, CD69, ARRB2, FGGY, C14orf132, NQO1, LAPTM5, COCH, QDPR, IGFBP4, DMBT1, C1orf115, ARID4A,
ANG, UCHL1, POLR2I, CCL5, RRAS2, H2AC25, ZDHHC4, SF3A2, GCAT, GRB7, VCAM1, PRSS21, LGALS9, SSBP3, DSP, PGLS, RPL14, TM7SF2, SRPX, C2, KCNF1, SNCA, GYPC, IFI27, SLPI,
GSDME, MT3, EIF3F, PIPOX, EDN1, VNN1, CXCL8, ZFP36L2, LPAR6, NIPSNAP1, PFN1, ABHD14A, SLC67A1, SAT1, ATP6V0E1, RHOB, CXCL6, INAVA, RNASE1, ZNF410, KRT16, CYBRD1, HSD11B2, MAP2K5, AFP,
TST, MT1M, RBM42, KIF1C, NPY, CDK2AP2, PKIG, AGT, DLK1, SOAT1, APBB1IP, KRT13, PTPRK, KCNJ16, FGB, ALDOB, TWF2, AHCY, SLC5A6, SURF1, USF2, CLEC2B, PPP1R15A, RPL29, CNN1

Gene set: MC4R
melanocortin 4 receptor. The protein encoded by this gene is a membrane-bound receptor and member of the melanocortin receptor family. The encoded protein interacts with adrenocorticotropic and MSH hormones and is mediated by G proteins. This is an intronless gene. Defects in this gene are a cause of autosomal dominant obesity. [provided by RefSeq, Jan 2010] (NCBI Entrez Gene Database, 4160)
Link: https://ncbi.nlm.nih.gov/gene/4160
